Silenced gene: MTMR12
Species: Homo sapiens
Database: CM4AI KOLF21J CRISPRi Gene Perturbation Atlas, Harmonizome

Up-regulated genes (259):
ITGAD MLC1 PTPN20 MSX1 ASB17 GAGE12F MYH13 NUDCD2 CAPNS2 ZNF3 CTNNAL1 HES7 TBC1D3L LUZP4 GP5 ALLC APBB1IP FLCN THOP1 ABCE1 TBX6 SCNN1G LINGO3 MCCD1 WDR64
PMAIP1 TEX101 H3-5 RNF183 PSMA3 ZPBP CDRT15L2 RASA4 GLI1 ABHD13 PPP1R3C SPRY1 NR1I3 ADAMTSL2 SERPINB11 PTPRQ DMRTC1 IFIT1B PIGX AKAP6 RAB28 NAA11 ABCB1 ENPP6 HSD11B1
GJB6 SLC22A6 STOML3 RAB39B RIPOR1 LOC124905976 RAPSN C17orf107 CCL27 MAEL TLDC2 TSPOAP1 ACTA1 SUN3 TTC36 ARHGAP12 GABRD ERLEC1 TMEM229A BTK ZAR1L CLEC14A CXCL16 C2orf76 PENK
ASTL NPIPB6 RAB37 APPBP2 UNC13C UCP3 CYP2W1 DMRTB1 ANKRD30B IQCN NUPR1 ZNF33A ZNF669 LEPROTL1 MARVELD3 PXT1 TMEM229B FGF7 SIX3 CHODL OR52A5 LRRC32 PTGS1 TPPP2 MICAL1
PCF11 SCGB3A1 CLEC12A HSPA14 CHRNB2 RCHY1 RBFA AKR7L RD3 LDLRAD1 DCAF4L1 LYVE1 IL2RG ST13 ANTKMT CTXN3 RP2 KCNF1 ABCD2 RAX2 ARMCX5-GPRASP2 FBXO4 RFC2 KMT2D H2AC1
CYP26B1 NSG2 TNFSF13 RNF130 PAX3 ATF1 CORO6 PON1 SAMD1 NXPH3 MRPS6 P2RX3 CFB NKX2-6 SMPX SLC6A18 SST MAST1 RPL36AL TP63 CACNA2D4 RNASE1 CCL5 PDF ABL2
WFDC10A ASCL1 ZBTB16 ABCG4 NDUFB5 PRSS33 MASTL CIITA RNF151 TRIM31 JAGN1 TMIGD2 POLD2 HNRNPDL MEIG1 TMEM184A PITX2 DAGLA CDK15 IL1R1 KASH5 TBATA C22orf42 RRM2 PRSS51
CHRM1 COX6A2 HLA-DPA1 MYL10 CTSB ADAM29 ABI3 APOA1 SLC51B RNF114 FOXC1 CSNK2A3 CCDC27 EFCC1 GPR151 NYX FGF13 PAPOLB ZNF521 CLIP4 INSRR SPATA12 FKRP IMPG2 MARCHF1
PCDHB6 FAM234A SELENON GALNT15 UBXN10 STK11IP MRO LGALS9 BRCC3 ERVH48-1 GDF6 ILK ALKBH2 FOLR1 NOL9 C8orf89 CHST5 SEMA5B HTR3B PTGS2 ZNF257 DRICH1 CDC50B ATOH1 CRYBB3
PRR35 SIRPG TMEM82 PSMB6 ZC3H12D PGR SLC46A2 CROCC2 SREK1IP1 KMO NUP153 WDR37 GUCY2C OR2T8 PRDM16 CYB5R1 HLA-A VTCN1 FUT1 SPMIP2 TRIM28 AMIGO3 ZBTB37 CEACAM8 CLCNKA
SIT1 ENY2 HMX2 DDRGK1 DOK7 UPK3B OR4D1 COQ2 HTR5A
